Tcf4 Deletion mouse GSE12505 sample 2866
Mus musculus, Enrichr library Gene Perturbations from GEO

Study: GSE12505
Set type: genes differentially expressed after knockdown, knockout, mutation or overexpression of the named gene
Resource: http://www.ncbi.nlm.nih.gov/geo/

Up-regulated or higher (484):
Csrnp1, Rpl35a, Srsf9, Tmem208, Arpc5, Psme2, Serp1, Btg2, Tmem256, Eef2, Srgn, Glmp, Rps25, Ndufa9, Laptm4a, Dock10, Dctn3, Rab33b, Blnk, Cox5a, Glrx5, Pnp, Mrps16, 3930401B19Rik, Cox7a2,
Ube2a, H2-L, Capns1, Apoe, Dnajc8, Rps24, Gm4076, Ccr6, S100a8, Ftl1, Krtcap2, Sft2d1, Micos13, Rpl4, Rpl14-ps1, Cd8b1, Ifnar2, Atp1b1, Ly6e, Gm5526, Slc25a5, Ldha, Zmpste24, Evi2a, Sirt7,
Rragc, Lsp1, S100a6, Naca, Mrpl24, Fcer1g, Gdpd3, Rps23, Phb2, Ptpn6, H2-Oa, GM19558, Pigp, Naga, Itm2c, Uqcrh, Tmem160, Cyb5a, Csf2rb2, Rpl27, Zmiz2, Ccndbp1, Cxcl2, Gm9790, Klk1b9,
Acsl5, Eif4a2, Chaserr, Fosb, Rps6ka1, Snx18, Anapc5, Mien1, Dynlt1a, Ctbp1, H2-K1, Klf6, Oaz1-ps, Trf, Ier2, Atp5me, Arpc1b, Nek9, Ndufa3, Mdh2, U2af1, Atp5f1d, Rpl41, Gng10, Tmem50b,
Vdac2, Klk1, Tnfrsf13b, Tcp1, Myl12b, Manf, Rplp1, Gm6788, Ptger4, Nfkb1, Rhog, Gm12191, Trir, Mtln, P2ry14, Ebp, Mpnd, Ptprf, Mrpl23, Cd8a, H2-Q6, Klra17, Magoh, Atp6v0e, Ctsb,
Hspa5, Cadm1, Slirp, Lyz1, H2az1, H2-Ab1, Srsf5, Rps12, Ppm1m, Rogdi, Rpl37rt, Stx16, Plxdc1, Tmem50a, Tmem230, Sem1, Lcp1, H2-DMb1, Psmb4, Ctsd, Tmem147, Tnfaip8l2, Txnip, Rheb, Napsa,
Klf2, Atp5mc3, Smdt1, Atp6v1f, H3f3b, Impdh2, H2-DMb2, Arpc2, Vamp8, Tmem128, Uqcrfs1, Cd48, Eif3d, Skap2, Arhgdia, Fxyd5, Efhd2, Jtb, Ppdpf, Cyc1, Rac1, Hspd1, H2-Ob, Cfp, Prr13,
M6pr, Gm10221, Rps15a, Emc10, Ms4a6c, Supt4b, Rpl22l1, Klrd1, Zfp36, Psmb9, Rbm3, Coxfa4, Picalm, Rps26, Spcs1, H2ac18, Spcs2, Siglech, Gm5643, Cd83, Rac2, Tmem14c, Pcbp2, Pld4, Iglc2,
Nuak2, Cdc42, Rps9, Rps21, Upb1, Pepd, Ier5, Tnfaip3, Dynll1, Gba1, Dazap2, Ctsa, Cd209d, Rpl26, Fth1, Ear2, Ppia, 5330406M23Rik, Ywhah, Atp13a2, Psma2, Slc35b1, Rps7, Mrpl18, Gpr171,
Sub1, Pilrb1, Gm10269, Plp2, S100a9, Gm2a, Blvra, Ssna1, Pitpna, P4hb, Capzb, Tspo, Suclg1, Ndufb6, Hspa1a, Syngr2, Fh1, Igkv6-23, Ndufa1, Vkorc1, Herpud1, Crip1, LOC100505293, Fmnl2, Hprt1,
Tmbim6, Actg1, Icam1, Tagap1, Cd44, Hhex, Snf8, Emp3, Fos, Sash3, Hspe1, Gng5, Mrfap1, Vps37b, Rilpl2, Crlf2, Alox5ap, Rpn1, Man2b1, LOC100505062, Gas5, Cdk2ap1, Asah1, Mrpl43, Ndufa2,
Ebpl, Dusp1, Rell1, Rpl27a, Rab5if, Selenoh, Cnn2, Snx3, H3f3a, Slc15a4, Cybb, Snrpe, Taldo1, Rps17, Psmb5, Scand1, Csnk2b, Litaf, Ahnak, Ctnna1, Ppp1ca, Ptma, Gm6402, Nop10, Procr,
Lgals3, Ifrd1, Cyth4, Gps1, Atp6ap1, Myl6, Cst3, Gpr183, Sf3b6, H2-Q7, Eif3k, Lamtor5, Cox14, Pld3, Dad1, Tpm4, Ndufs3, Sorl1, Ramp1, Nedd8, Psmd8, LOC100504949, H1f2, Tm2d2, Nt5c,
Rpl32, Nono, Serf2, Rap1b, Srp14, Emg1, Plaur, Npm1, Tusc1, Cd81, Ndufb5, H2-M3, Spcs3, Txn1, Tapbp, Bcap31, Gabarap, BC035044, Rps27l, LOC630855, BC094435, Dbnl, Gm7334, Nr4a1, Cd68,
Rpl37a, Egr1, Psma4, Cd14, Tprg1l, Immp1l, Arid5a, BC031181, Tuba1a, Tent5c, Cd7, Rpl22, Taf13, Rnf130, Rmnd5b, LOC100044627, Clic1, Junb, Eif3g, Slpi, Slc3a2, Stk17b, Selplg, Cd52, Irf7,
Cd47, Chchd1, Micos10, Rbm8a, Lefty1, Gpr18, Rnh1, Oser1, Arf1, Rnf149, Stx7, H2-DMa, Pdcd6, C1qc, Cd209e, Pcna, Itgb2, Ndufb3, Ly6d, Golga7, Pcbd2, Atf3, Tecr, Rhoa, Rpl17-ps10,
Ranbp1, Oat, Aurkaip1, Cox6a1, Hspa1b, Polr1d, Cox8a, Clptm1l, Sh3bgrl3, Fau, Grcc10, Nrros, Polr2l, Fam174a, Igh-VJ558, Atp5f1a, Morf4l2, Rabac1, Rpl6, Ndufa6, Sumo2, Cd69, Clk1, Snrnp25, Ifi30,
Rpl7, Adgre5, Tspan13, Jchain, Tcstv6a, Rpl36a, Rpl36al, Mpc1, Coa3, Rpl12, Spib, Atp5mj, Higd2a, Psmb6, Snrpf, Atp5f1e, Iscu, Eef1b2, Arhgdib, Klf4, Pabpc1, Atp5pf, B2m, Sat1, Il1b, Lyz2,
AI447881, Ndufb4c, Dmac1, Sdhb, Saraf, Ccl4, Plbd1, Slamf9, Nptn, GM20253, Atp5f1b, H3f5, Pgls, Selenok, 2410006H16Rik, Ciao2b, Ly6c1, Gm11847, Naxe, Brk1, Rasl11b, Arpc3, Rpl34, Atp1b3, Lgmn,
Tex2, Mcl1, Pcbp1, H2-D1, Tamalin, Phf5a, Wnk1, Snhg8

Down-regulated or lower (116):
Abracl, Ahsp, Atp5pb, Atp6ap2, Cat, Cd74, Cfl1, Clec10a, Coro1a, Cox4i1, Csf1r, Ctnnbl1, Ctsh, Ctsl, Ctss, Cxcr3, Dgkz, Dntt, Eef1a1, Ero1a, Fam32a, Gm10268, Gm13430, Gm16409, Gm19579,
Gm2710, Gm5805, Gm8225, Gpx1, Grina, Grn, H2-Eb1, H2-T23, Hba-a2, Hbb-b1, Hint1, Hmgn1, Hmgn2-ps1, Ifi27l2a, Iglc3, Jpt1, Lamtor1, Ldhb, Lgals1, LOC100503055, LOC100503721, Ly6a, Ly86, Macroh2a1, Morf4l1-ps1,
Mpeg1, Psap, Mzb1, Ndufa13, Ndufa5, Ndufv2, Ndufv3, Npc2, Oaz1, Pebp1, Ppp2r1a, Pqbp1, Prdx1, Prpf19, Psma6, Reep5, Rnase6, Rpl10, Rpl13, Rpl13a, Rpl14, Rpl17, Rpl19, Rpl23, Rpl28,
Rpl3, Rpl31-ps12, Rpl36, Rpl38, Rpl39-ps1, Rpl5, Rpl9, Rplp0, Rps11, Rps13, Rps14, Rps16-ps2, Rps2, Rps20, Rps27a, Rps27rt, Rps28, Rps29, Rps3, Rps4x, Rps6-ps2, Rps6-ps4, Rpsa, Scpep1, Sec61b,
Selenow, Slc4a1, Slfnlnc, Smim5, St8sia4, Tmsb10, Tmsb4x, Tpt1, Tuba1b, Tyrobp, Ubb-ps, Ubc, Uba52, Uqcrb, Xbp1, Zdhhc14
